Organism: Homo sapiens
Source: Enrichr library LINCS L1000 Chem Pert
Set type: genes differentially expressed after treatment with a drug or compound
Resource: https://clue.io/

Up-regulated or higher (60):
- CDKN1B (cyclin dependent kinase inhibitor 1B)
- ATG5 (autophagy related 5)
- IFT81 (intraflagellar transport 81)
- PMAIP1 (phorbol-12-myristate-13-acetate-induced protein 1)
- ICOS (inducible T cell costimulator)
- CNOT3 (CCR4-NOT transcription complex subunit 3)
- RHOV (ras homolog family member V)
- IFI44L (interferon induced protein 44 like)
- CNOT8 (CCR4-NOT transcription complex subunit 8)
- CASP1 (caspase 1)
- CENPC (centromere protein C)
- CCL25 (C-C motif chemokine ligand 25)
- COPZ2 (coat protein complex I subunit zeta 2)
- CD47 (CD47 molecule)
- PTK2B (protein tyrosine kinase 2 beta)
- FBXL12 (F-box and leucine rich repeat protein 12)
- ALDH1L1 (aldehyde dehydrogenase 1 family member L1)
- APOE (apolipoprotein E)
- HSP90B1 (heat shock protein 90 beta family member 1)
- PKP3 (plakophilin 3)
- EZH2 (enhancer of zeste 2 polycomb repressive complex 2 subunit)
- EML3 (EMAP like 3)
- AGO2 (argonaute RISC catalytic component 2)
- STK38 (serine/threonine kinase 38)
- HIGD1B (HIG1 hypoxia inducible domain family member 1B)
- HSPH1 (heat shock protein family H (Hsp110) member 1)
- CMAS (cytidine monophosphate N-acetylneuraminic acid synthetase)
- C5 (complement C5)
- ZNF586 (zinc finger protein 586)
- SLC14A2 (solute carrier family 14 member 2)
- CCHCR1 (coiled-coil alpha-helical rod protein 1)
- AMACR (alpha-methylacyl-CoA racemase)
- ITGB5 (integrin subunit beta 5)
- EDA (ectodysplasin A)
- BSPRY (B-box and SPRY domain containing)
- DMWD (DM1 locus, WD repeat containing)
- EPS15 (epidermal growth factor receptor pathway substrate 15)
- IGHM (immunoglobulin heavy constant mu)
- EHD2 (EH domain containing 2)
- FRZB (frizzled related protein)
- HNF4G (hepatocyte nuclear factor 4 gamma)
- ITGB4 (integrin subunit beta 4)
- HIGD2A (HIG1 hypoxia inducible domain family member 2A)
- MELK (maternal embryonic leucine zipper kinase)
- SIRT3 (sirtuin 3)
- IL16 (interleukin 16)
- ARHGEF3 (Rho guanine nucleotide exchange factor 3)
- DICER1 (dicer 1, ribonuclease III)
- IER3IP1 (immediate early response 3 interacting protein 1)
- CEP85 (centrosomal protein 85)
- HUS1 (HUS1 checkpoint clamp component)
- NR3C1 (nuclear receptor subfamily 3 group C member 1)
- NREP (neuronal regeneration related protein)
- FOXC2 (forkhead box C2)
- GTF2H2B (general transcription factor IIH subunit 2B (pseudogene))
- SYTL2 (synaptotagmin like 2)
- QTGAL (queuosine-tRNA galactosyltransferase)
- HOMER2 (homer scaffold protein 2)
- XK (X-linked Kx blood group antigen, Kell and VPS13A binding protein)
- CDC45 (cell division cycle 45)

Down-regulated or lower (39):
- DAXX (death domain associated protein)
- ZSCAN16 (zinc finger and SCAN domain containing 16)
- CCDC40 (coiled-coil domain 40 molecular ruler complex subunit)
- PFKL (phosphofructokinase, liver type)
- CROCCP3 (CROCC pseudogene 3)
- CHIC2 (cysteine rich hydrophobic domain 2)
- ZRSR2 (zinc finger CCCH-type, RNA binding motif and serine/arginine rich 2)
- GMIP (GEM interacting protein)
- OXCT1 (3-oxoacid CoA-transferase 1)
- LSR (lipolysis stimulated lipoprotein receptor)
- ABCF1 (ATP binding cassette subfamily F member 1)
- MYL9 (myosin light chain 9)
- H2BC8 (H2B clustered histone 8)
- LINC01565 (long independently transcribed non-coding RNA 1565)
- TLE1 (TLE family member 1, transcriptional corepressor)
- FERMT2 (FERM domain containing kindlin 2)
- CAPRIN1 (cell cycle associated protein 1)
- JMJD6 (jumonji domain containing 6, arginine demethylase and lysine hydroxylase)
- HROB (homologous recombination factor with OB-fold)
- ZNHIT1 (zinc finger HIT-type containing 1)
- ZZEF1 (zinc finger ZZ-type and EF-hand domain containing 1)
- HLA-DMA (major histocompatibility complex, class II, DM alpha)
- IQGAP1 (IQ motif containing GTPase activating protein 1)
- CD33 (CD33 molecule)
- EGFR (epidermal growth factor receptor)
- ELMO1 (engulfment and cell motility 1)
- STAT5B (signal transducer and activator of transcription 5B)
- ZNF93 (zinc finger protein 93)
- CCDC33 (coiled-coil domain containing 33)
- CES3 (carboxylesterase 3)
- ZYX (zyxin)
- DEGS1 (delta 4-desaturase, sphingolipid 1)
- ZPBP (zona pellucida binding protein)
- TNFRSF4 (TNF receptor superfamily member 4)
- DUSP3 (dual specificity phosphatase 3)
- APPBP2 (amyloid beta precursor protein binding protein 2)
- ACTB (actin beta)
- RAB11FIP2 (RAB11 family interacting protein 2)
- ZSCAN12 (zinc finger and SCAN domain containing 12)

Gene set: CPC009 A375 6H-BRD-K28366633-10.0
